Organism: Homo sapiens
Source: Harmonizome dataset Carcinogenome Chemical Perturbation Carcinogenicity Signatures
Set type: small molecule perturbation
Association: gene-small molecule perturbation associations by differential expression of gene following small molecule perturbation
Measurement: gene expression by L1000 assay

Increased expression (31):
- KLHL9 (kelch like family member 9)
- P4HTM (prolyl 4-hydroxylase, transmembrane)
- AMDHD2 (amidohydrolase domain containing 2)
- UBQLN2 (ubiquilin 2)
- NOTCH1 (notch receptor 1)
- NUDT9 (nudix hydrolase 9)
- PRKCH (protein kinase C eta)
- TLR4 (toll like receptor 4)
- NR1H2 (nuclear receptor subfamily 1 group H member 2)
- PCDHB11 (protocadherin beta 11)
- IDE (insulin degrading enzyme)
- GSTZ1 (glutathione S-transferase zeta 1)
- DYNLT3 (dynein light chain Tctex-type 3)
- EPN2 (epsin 2)
- TBP (TATA-box binding protein)
- STK10 (serine/threonine kinase 10)
- GPER1 (G protein-coupled estrogen receptor 1)
- TREM1 (triggering receptor expressed on myeloid cells 1)
- NARS1 (asparaginyl-tRNA synthetase 1)
- SFTPB (surfactant protein B)
- GATA2 (GATA binding protein 2)
- TOM1 (target of myb1 membrane trafficking protein)
- COL11A1 (collagen type XI alpha 1 chain)
- CYCS (cytochrome c, somatic)
- EVL (Enah/Vasp-like)
- CCNF (cyclin F)
- MEMO1 (mediator of cell motility 1)
- AFG3L2 (AFG3 like matrix AAA peptidase subunit 2)
- UGDH (UDP-glucose 6-dehydrogenase)
- DMAC2L (distal membrane arm assembly component 2 like)
- DOLK (dolichol kinase)

Decreased expression (32):
- CCDC86 (coiled-coil domain containing 86)
- CASP7 (caspase 7)
- TSPAN4 (tetraspanin 4)
- LDHD (lactate dehydrogenase D)
- DHRS7 (dehydrogenase/reductase 7)
- GDF15 (growth differentiation factor 15)
- FABP5 (fatty acid binding protein 5)
- MRPS2 (mitochondrial ribosomal protein S2)
- CHMP4B (charged multivesicular body protein 4B)
- ITFG1 (integrin alpha FG-GAP repeat containing 1)
- SLC7A5 (solute carrier family 7 member 5)
- TARBP1 (tRNA guanosine 2 -O-methyltransferase TARBP1)
- GNAS (GNAS complex locus)
- HMG20B (high mobility group 20B)
- RPS5 (ribosomal protein S5)
- RGS2 (regulator of G protein signaling 2)
- ALDH7A1 (aldehyde dehydrogenase 7 family member A1)
- P2RY10 (P2Y receptor family member 10)
- IDO1 (indoleamine 2,3-dioxygenase 1)
- NRIP1 (nuclear receptor interacting protein 1)
- MMP3 (matrix metallopeptidase 3)
- DNAJA2 (DnaJ heat shock protein family (Hsp40) member A2)
- PRAME (PRAME nuclear receptor transcriptional regulator)
- MYBL1 (MYB proto-oncogene like 1)
- RIC8A (RIC8 guanine nucleotide exchange factor A)
- GRN (granulin precursor)
- KRT24 (keratin 24)
- CCNB1 (cyclin B1)
- KIF21B (kinesin family member 21B)
- ADRM1 (ADRM1 26S proteasome ubiquitin receptor)
- MMP10 (matrix metallopeptidase 10)
- CCT2 (chaperonin containing TCP1 subunit 2)

Set: CRCGN011_HEPG2_24H:J20
n-(9h-fluoren-2-yl)-2,2,2-trifluoroacetamide 10.1 um perturbation at 24 h in HEPG2 (Carcinogenome)
